Organism: Homo sapiens
Source: CM4AI KOLF21J CRISPRi Gene Perturbation Atlas, Harmonizome

Up-regulated genes (184):
ABCA9, ACSM2B, AFM, ALAS2, ALDH3B2, ALOX5AP, AMHR2, ANGPTL6, ANKRD62, APOD, ARHGEF17, ARPP21, ATP13A5, BEST3, BLOC1S6, BTNL2, C10orf105, C19orf67, C19orf73, CACNG3, CALHM3, CARNS1, CASC3, CCDC170, CCDC187,
CCDC97, CCL18, CCR1, CD300E, CDC40, CDCP2, CDH17, CDV3, CFHR3, CIMAP1A, CNGB1, COMMD7, COMP, COX19, CRTAM, CRX, CRYAA, CYLC2, CYP26C1, DCN, DMBX1, DNAJC5B, DNALI1, DSCC1, DUSP9,
EBLN1, ECI2, ECM1, EFCAB3, EHHADH, ELAC2, ELAVL4, EMG1, EPHB3, ERG28, ESR1, F7, FAM180A, FAM237B, FBXW7, FCMR, GAL3ST2, GALNT5, GAPDH, GFOD2, GJB5, GOLGA6L24, GPBAR1, GRK1, GSTA2,
H1-6, H2BC17, H2BC3, H4C14, HBA1, HBD, HES2, HES3, HTR1D, IBSP, IFIT2, IGBP1C, IL1R2, IL9R, ITGB3, KAZALD1, KCNV1, KLC2, KRT40, LEMD2, LILRA6, LIPC, LOC124906892, LONRF3, LRRN1,
LRTM3, LSM7, LTF, LY86, MAML1, MDFIC2, MEOX1, METTL14, MRFAP1L1, MRPL48, MS4A13, MS4A7, MTNR1B, MUCL3, NACA, NBPF26, NDC1, NMUR2, NPEPPS, NUGGC, NUTM2D, OPN4, OR6B1, OR9A4, OR9Q1,
OSBPL3, PCDH8, PCDHGA7, PCDHGC4, PIK3R2, PLD2, PLEC, PMIS2, PRG4, PTS, PXT1, RAB11FIP5, RASGRP3, RBM33, REC114, RNF183, SAMD5, SAT1, SCGN, SELE, SHISA3, SLC22A11, SLC30A2, SLC32A1, SLC49A3,
SMPX, SMUG1, SON, SOX18, SPATA31F1, SPDYC, SPNS3, SPP2, SRMS, STOML3, TAS2R13, TAS2R19, TAS2R43, TAS2R50, TEX26, TG, TMEM203, TMEM207, TMEM275, TMPRSS13, TMPRSS15, TNFSF11, TOX4, TSPYL1, TTC9C,
TUBD1, UBE2U, UGT1A8, USH1G, USP39, UTP3, WFDC11, XKR6, ZNF563

Silenced gene: SKOR1
